Shapes Mycn Dependent Amplification GSE80153 3
Homo sapiens, Enrichr library RNAseq Automatic GEO Signatures Human

Study: GSE80153
Set type: genes differentially expressed between conditions of a GEO RNA-seq study

Up-regulated or higher (250):
EPPK1, CD99L2, KRT19, AC012314.2, TPBGL, ASTN2, CLMB, COL18A1, RADIL, CHPF2, CRABP2, UNC13D, POLG, CLIP2, ESAM, SCUBE1, HCG4P5, RNF26, EEF1A1P5, VIM, SPATA20, TNFRSF1A, ZNF213, H3P6, HS6ST1,
TRAC, TAPBPL, MLLT1, AKR1C2, GAPDHP65, SEPTIN9, CRISPLD2, SLC32A1, MARCHF4, ITPK1, NME1-NME2, SHISA5, CAPN6, AC012314.4, GAA, FAM53B, H2AC6, ARMCX7P, CX3CL1, CRTAP, SDSL, FAM222A, ITGB5, MMP28, ECE1,
TMEM132A, PPM1F, PRSS36, LRP5, AC009133.22, RAVER1, PIK3R2, NECTIN1, COL6A1, ELMO1, AC012314.5, APLNR, BAMBI, AC012314.1, SBNO2, ELN, PPP2R2C, RPS4XP22, UBE2SP1, INPP5K, HPCAL1, WFS1, GDPD5, OGFOD3, EHD2,
PHETA1, COLGALT1, COL4A2, PRCP, GRAMD1A, DGCR2, PRR29, CYB5R3, NFE2L1, TTYH3, SEMA3F, AC012314.3, SIAE, CXCL12, LTK, GPBAR1, WDR81, ABHD16B, CPTP, FAM234A, MGAT5B, PLEKHG5, CTB-63M22.1, CASKIN2, CSF1,
XYLT2, LAMA4, LLGL1, IL17RC, BOC, LMO2, NACC1, NLRX1, CTD-2116N17.1, BGN, HR, NTRK1, PPIAP29, P2RY6, TMEM184B, IGFBP4, CAPN5, CDC42EP4, TLR5, CD248, DYRK1B, EFNB1, AC012314.6, INTS1, PBXIP1,
LCP1, MMP14, FOS, IL11RA, DBX1, OAS1, MXD4, CHPF, TGM2, FKRP, UQCRFS1P1, KIF26A, LRRC8A, CALHM2, PSKH1, COTL1, PLXNB2, OGDHL, L1CAM, SH3BP5L, CACNA2D3, WIZ, COL6A2, APBA3, RP11-104G3.2,
MAP1S, SEMA4B, AP2A1, MRTFA, APOBEC3B, SLC38A10, GNA11, CHST12, C1QTNF6, CCL2, DRD2, CSPG4, BCAR1, MMP2, TYRO3, SERPINH1, ABCC10, CDH5, VASH1, CNN2, FSCN1, KCNH2, CTSB, EMILIN1, C11orf24,
SOST, HYOU1, SLC6A19, CD276, PLOD1, ENG, GALNT6, TRIM16, TMEM200A, SLC43A2, MYD88, ZFPM1, ICAM4, ACE, OSBPL5, SDC1, JUNB, AKR1C1, BTBD2, CLVS1, MIER2, INPPL1, PDGFA, STAR, ARAP1,
TOM1L2, LY75, B3GNT9, MMP24, DEPTOR, ADGRE5, FURIN, PINK1, MKNK2, FBRS, SMTNL2, AZGP1, TSKU, LRP10, ATG2A, RP11-566K11.2, OAF, PIGS, TNFRSF1B, COL9A2, TUBA1C, LYL1, CYB561, PITPNM1, SCARA3,
TEAD3, KCNJ12, LOC102724594, SLC12A7, LRFN4, COL23A1, PSAP, SUN2, MRC2, SIDT2, NCKAP5L, RIMS4, GAS2L1, MICALL1, IFI16, H2BC12, OSTF1, PPL, NIBAN2, HYAL2, LGALS3BP, PLAT, DTX4, TPST2, RPH3AL

Down-regulated or lower (250):
ABCC9, ABCG1, ABRACL, ABTB3, ADAM19, AFF3, ANKRD6, ANO4, AP000769.1, ARHGAP36, ATF7IP2, ATG12, ATP2B3, ATP9A, ATRNL1, B3GNT5, B4GALNT2, BIRC3, C12orf75, C14orf39, C1D, C2CD2, C4orf33, C4orf46, CACNG7,
CALHM5, CAPRIN2, CARMIL1, CASKIN1, CCDC102B, CCDC14, CCNC, CCT6A3P, CD24, CDK1, CENPK, CENPQ, CENPU, CEP20, CEP70, CEP95, CH17-164J11.1, CHMP2B, CHRM2, CHRNA7, CLGN, CLK1, CLK4, CNGB1, CNTN2,
COMMD8, CRY1, CTC-575D19.1, CTD-2021K4.1, CTD-2207O23.12, CUX2, CYFIP2, CYP51A1, CYRIB, DACH1, DENND2A, DGKI, DLG3, DLX5, DNAJC2, E2F5, EFNB2, EIF2S2P4, ENPP4, EPB41L4A, ERRFI1, FAM184A, FASTKD3, FAT3, FBXO5,
FGFR1OP2, FMN2, FN1, FNDC5, FOXF1, FRMD4B, FRMD5, FSTL1, GABBR1, GCA, GFRA2, GKAP1, GOLGA6L4, GOLGA6L9, GOLGA8A, GOLGA8B, GPRASP1, GREM1, GRIK3, GRPEL2, GTF2H2, GUSBP2, HAS2, HECTD2, HERC2P2,
HERC2P8, HERC2P9, HMGCS1, HRK, IDI1, IFRD1, IGFBP7, IGSF1, INSIG1, ITGA8, JAZF1, KATNBL1, KBTBD11, KCNK1, KCTD12, KIAA0408, KIF1A, LLNLR-285B5.1, LMO3, MAT2A, MDM4, MEIS3, MEST, METTL4, MICOS10-NBL1,
MNS1, MSMO1, MTCO1P12, MYBL1, MZT1, N4BP2L2, NANOS1, NBEAP3, NBPF19, NEK6, NELL1, NKX3-1, NPIPB3, NPIPB5, NR3C1, NUF2, NXPH1, PAXBP1, PCDH7, PCGF5, PCGF6, PCSK6, PFN1P2, PHF10, PI15,
PIK3AP1, PKIA, PLD5, PMAIP1, POU2F2, PPP3R1, PRKN, PRLHR, RAB12, RAB29, REEP1, RFXAP, RNF152, RP11-1023L17.1, RP11-315D16.2, RP11-419C5.2, RPL32P3, RRAGD, RTKN2, RUFY3, RUMY3, RUMY4, SCD5, SCML1, SCN7A,
SCOC, SDC2, SDHAF3, SEMA3A, SESTD1, SGIP1, SH3BGRL2, SH3D19, SHISA3, SIPA1L2, SLC16A10, SLC16A9, SLC25A37, SLC38A11, SLC39A8, SLC40A1, SLC8A1, SLITRK6, SORBS2, SPATA18, SPATA6, SRP9, SRSF12, ST3GAL6, STAG3L1,
STK33, STRADB, STX1B, SVIP, TAF1D, TEX9, TIGD4, TIMP3, TMC7, TMEM117, TMEM130, TMEM170B, TMEM237, TMEM98, TMSB15A, TP73, TRAPPC13, TRAPPC2, TSHZ3, TSPAN13, TSPAN5, UBE2B, UBE2Q2P2, USP32P2, VSTM4,
WASH5P, ZBTB18, ZCCHC10, ZCCHC8, ZIK1, ZNF121, ZNF22, ZNF224, ZNF256, ZNF274, ZNF302, ZNF320, ZNF418, ZNF439, ZNF525, ZNF530, ZNF542P, ZNF567, ZNF639, ZNF667, ZNF677, ZNF75A, ZNF814, ZNF841, ZNF891
